Organism: Homo sapiens
Source: Enrichr library LINCS L1000 Chem Pert
Set type: genes differentially expressed after treatment with a drug or compound
Resource: https://clue.io/

Up-regulated or higher (96):
ECHDC1, ACSBG1, MPIG6B, KHDRBS3, SH3BP5, ZNF586, UBQLN2, GAPDH, KDM5A, HSP90B1, CDKN1C, POU5F1P4, HSPH1, RFC2, VWA7, SPDL1, ASIC2, ATP2B2, KLF3-AS1, FNBP1, ARHGAP33, PPIG, GLP2R, CCDC59, ATP11A,
DYRK1B, NFE2L2, OR10H2, ARID1A, HTATSF1, SLC52A1, HNF4A, ITGB3, CASQ1, LAMC3, CHMP6, GTPBP1, HNF4G, NOP16, ATP8B4, DICER1, BAP1, GLRA3, CEACAM7, UBE3B, CBX3, CACNA1D, BAZ2A, CALD1, IGHM,
HCN2, KXD1, CARMIL1, MPC2, ATXN10, ARHGAP35, OR7C1, PTPN21, POLG2, BSPRY, EIF4E2, EIF3G, GSTM1, C2orf42, MAU2, PTK2B, FAM149B1, PLEKHH3, PHGDH, GAS2, EML3, AQP1, ARID3B, NR0B1, DVL1,
CYLD, REG1CP, KLHL21, MELK, TIMP2, HNRNPH2, DLGAP4, CNOT4, PRCP, EN1, DEFB1, COL11A2, AURKA, CTBS, ABCB4, NUDT21, HCG4B, BFSP2, APOE, VPS26C, C11orf71

Down-regulated or lower (90):
LRCH1, ARG2, ACTL7A, APOBEC3A, FAM120A, STAT5B, ATP6V0E1, GAR1, LINC01565, ESR1, RASA1, CYP1A2, HLA-DMA, CCHCR1, METTL4, NRTN, KIR3DL1, PPP1R17, PPP1R14B, KCND3, DNAH3, RPAP1, CD3E, DSC2, APOC4,
GPAA1, IFNW1, PHKB, TCF12, NRSN2, SGF29, CHL1, RAB31, MVP, DSP, ZNF132, IGF2R, CST6, USP14, ANK1, DUSP3, CLUL1, CLEC1B, JADE2, ADD3, IGFALS, ZSCAN32, RNF19A, ACO2, ATP9A,
BNC2, TARBP1, ANGPT2, CLN3, GFI1B, CREBBP, CLPP, ERAP1, CD47, LOC100170939, ALDOA, AKR1A1, MISP, CYP2A7, DUSP7, APOOL, POP4, ASAP2, LRRC42, ELK4, NALF2, ITGA2, SMYD3, IFNGR1, CLCNKB,
NOC2L, ALDH9A1, ADAM5, CHD3, HOXB9, CDK1, GALNT1, CASP2, PLSCR1, PSMA7, CASKIN2, IER3IP1, XPNPEP2, AKIRIN2-AS1, HNRNPA3

Gene set: CPC017 PHH 24H-piplartine-10.0
